estrogen_human_MCF-7 cells_GSE11324_ligand:89
Homo sapiens, Enrichr library Ligand Perturbations from GEO

Study: GSE11324
Set type: genes differentially expressed after treatment with a ligand
Resource: http://www.ncbi.nlm.nih.gov/geo/

Up-regulated or higher (528):
GOLGA5, CNOT8, LRP8, HCK, MTPAP, ZNF516, HLTF, SNX4, CRYZ, RBM25, ATF1, RAPGEFL1, OXR1, SNX10, SIAH2, SCAF11, SLC38A2, CA2, HMMR, CMTR2, ARFGEF1, SCOC, PPIF, PLOD2, ELF1,
GTF2E1, THAP12, ASNSD1, NXT2, HAUS1, SKIC3, ZNG1F, RPP40, ZNF823, DDX18, PUS7, NXT1, CCNH, NOL11, NAF1, XBP1, ZBTB2, SMIM15, AGPAT5, POLR1C, DHX33, COA7, SNHG15, CCT2, NKRF,
PRMT3, TRMT6, BRIX1, DNAJA1, QSER1, ELOVL2, SUCO, ZNF239, TMTC3, ABCB10, PAK1IP1, SSB, TIPARP, DMXL1, CTPS1, ULK1, EIF3A, DCPH1, ABHD2, PALB2, ZCCHC7, ZNF12, NEK7, CEP55, FAM133B,
CHD1, GIN1, ABCD3, USP31, PNPT1, ZBTB35, USP16, TSPYL5, KICS2, VEZF1, MOB4, SMC4, RCL1, POT1, SLC22A5, BZW1, ADO, GNL2, TMEM164, KCTD3, DCTN6, C1orf226, UTP25, RET, SHOC2,
RRP15, NSA2, SELENOI, TBPL1, NPY1R, C2orf69, NOL8, CHAC2, LXN, KPNA3, NBPF14, FASTKD3, DEK, PGM2, ARMCX3, GNL3, WDR75, VAMP7, TTK, DNAJC2, NOLC1, STC1, ZUP1, ZC3H8, ICE1,
BAZ1A, DNAAF2, SRFBP1, TPBG, PMAIP1, LUC7L3, TMED8, ZNF146, HOOK1, ZNF14, SLC20A1, NOP2, UTP23, TRMT10C, GLA, PPP4R2, RINT1, PPIG, SLC39A6, STK26, DDX55, PRP4K, SMTNL2, MREG, MPHOSPH10,
NARS1, MORF4L2, SVIP, NMD3, NT5C3A, EXOSC9, GREB1, CAND1, AP1S1, GEMIN5, ATP6V1C1, ZNHIT6, CIPC, MAK16, NUP107, UGDH, RASGRP1, RAMP3, HNRNPU, SLC39A10, ITGAV, UBA2, ZC3H15, ODR4, SLC19A2,
DYNLT3, NCOA4, LOC100506966, FABP5, SUCLA2, BTAF1, HACD2, RBM27, TWNK, CYP1B1, LTN1, HERC2P9, LOC100288985, TPTE, TASOR2, MYC, OTUD6B, TOPBP1, CD58, CISH, B3GALNT1, BRIP1, BCAS2, LONRF2, TFRC,
SOCS4, TIAM1, DCUN1D4, DKK1, NR4A2, SEMA3C, POC1B, MIX23, PDCD10, RANBP6, PTRH2, RPF2, PIK3R1, ZNF680, AIRIM, ZMPSTE24, SELENOT, RLIG1, UPF2, SHLD2, RHOBTB1, GASK1B, ANKRD36B, POLR3F, GMFB,
PGR, CCDC59, RANBP2, RBBP8, ZNG1A, CPNE3, KLF4, SRP72, ABCA5, UTP3, THUMPD2, DAAM1, SF3B1, EIF2A, AHCTF1, SYNDIG1, EXOC5, RBM24, ZHX1, FREM2, TOP2B, TMED7, SFXN2, PLS1, MRPL1,
SYTL2, SGO2, MACIR, ARHGEF26, NIP7, TAF1D, THAP9-AS1, TIGD1, SLC16A6, ATR, AGR2, AMD1, CLK1, ASB13, TIPIN, LRRC58, EDEM3, TENT4B, RPS24, ZWILCH, SLC7A5, NUP35, EMB, CENPK, TFF1,
CHUK, MYBL1, MYB, HSP90AA1, RUBCNL, KCNK5, FSAF1, FZD6, GTPBP4, ZNRF3, E2F6, NOC3L, IPO7, RRS1, CCDC47, STAG2, WDR36, WASHC4, NRIP1, TRAPPC6B, KLK11, ZBTB41, THOC2, TTC3, NHERF1,
WWP1, NDUFAF4, NOP58, RECQL, PAICS, CHSY1, TATDN1, CSE1L, PRPF40A, EN2, BTBD1, MAP4K3, RPS6KB1, MFN1, EIF2S1, HEY2, YAE1, PKIB, CROT, JMY, CALCR, VPS37A, EIF1AX, RHPN2, DUXAP9,
FYTTD1, RXYLT1, PHLDA1, HK2, DKC1, HSPH1, KIF5B, ONECUT2, CRBN, SMC2, MBD4, SLC38A1, ZNF267, SNAPC1, PEX11A, NBPF10, PDCD2L, NUDCD1, CWC15, THNSL1, REV3L, ORC3, ATP13A3, UCK2, LMBR1,
ZNF260, SGK3, SPOPL, TSEN2, AMMECR1, LYAR, WDR12, DNAJB14, USP35, TBK1, ESF1, EIF3J, TPD52L1, FAM216A, RERG, PPAN, ZNF644, CBX3, CHCHD4, TRMT11, MTERF3, GSKIP, G2E3, WHRN, AKAP1,
RARS1, THUMPD1, RIOK1, CCDC86, NUFIP1, ZNF268, BYSL, ZRANB2, TAF9, ZNF468, RO60, PRSS23, GMNN, FOXC1, LYSMD3, ARRDC4, SINHCAF, HSPA13, RGPD8, RRM2B, RLN2, URB2, SLC6A14, TBC1D23, ZNF23,
RB1CC1, NBPF1, TOP1, TRIM59, SEC62, TTC14, SIGLEC15, NFXL1, TMEM135, SGK1, NPIPB5, POLR1B, PPIP5K2, GEMIN4, MAFB, PRPF38B, RARA, PSMC6, KCNK6, DBF4, CCDC88C, SBDS, PPRC1, TXLNG, TOPORS,
ZSWIM6, NEMF, NAA25, KIF21A, PPAT, DDX47, GPBP1, NIFK, HAT1, ATAD2, TMA16, CTR9, MBOAT1, LOC101927746, KRR1, EIF5B, BMI1, HIF1A, COPS2, ZBTB21, ANKRD46, ZNF367, UGCG, SS18L1, WDR43,
RAB31, PPM1K, C2CD5, IGFBP4, WDR3, ZBTB11, RAB30, TRNT1, ZNF600, ZFAND1, CCND1, ZNF354A, GNPNAT1, CA12, BRCC3, ANLN, FJX1, EMC2, CCT6A, C6orf120, TSKU, GNA13, PNPLA8, TIFA, NDC80,
NBN, DHX36, SRSF7, SEC24B, MSH2, CEP350, SLC37A3, VRK1, SCYL2, SLC26A2, ABCE1, SNHG1, MTIF2, CSPP1, KTN1, ZNF286B, CAV1, TMEM64, MAP4K5, CXCL12, CEBPZ, SRP19, TOGARAM1, USP1, DDX21,
KBTBD6, NBPF20, SACM1L, STC2, ZNF195, XPOT, EGR3, MSMB, LOC100508426, SYBU, AIMP1, LOC100287515, OLFML3, SMC3, TMEM268, MAPK6, FOS, SLC25A32, TAX1BP1, SLK, TCERG1, AGR3, DDX20, PUS1, GALNT4,
BCLAF1, C6orf141, HS3ST3A1

Down-regulated or lower (71):
UBL7-DT, PSRC1, TOX2, ZFYVE19, LRRC10B, BTG2, EGLN3, TMEM140, BCAR3, BLNK, SOX9, CLDN9, BST2, OAS1, IFI35, LITATS1, ID1, RNF43, LOC400099, LOC100507516, PSCA, IFI27, N4BP3, LYPD3, MISP,
GRHL3, NUAK1, ST20-AS1, HCAR3, ZNF423, FBXO6, FZD2, PSMB9, HILPDA, LOC653602, IRF7, IFI6, IRF9, SMIM5, NYNRIN, BAK1, BRINP3, TENT5B, HMOX1, GRB7, INAVA, SELL, GUSBP15, IL10RB, IFITM1,
DTX4, HEXIM2, ADGRD1, EFNA1, RND1, B3GALT4, PCDH8, EPHB3, GPER1, CMPK2, DEPP1, SP6, GNE, AP5B1, EPN3, FFAR2, KCNJ8, CSRNP1, EPB41L4A-AS2, BMF, GTF2IRD1
